Organism: Homo sapiens
Source: Harmonizome dataset CM4AI KOLF21J CRISPRi Gene Perturbation Atlas
Set type: gene perturbation
Association: gene-gene perturbation associations by differential expression of gene A following perturbation of gene B
Measurement: gene expression by RNA-seq

Increased expression (259):
KLRC2, KCNJ9, KCNJ1, HSD3B2, LILRB3, SCNN1G, SLC30A2, FAM86B2, LYNX1, TCAF2, RFPL3, MUC5B, SH2D6, CXorf65, ZACN, NAPSA, ASB15, CARD18, SLC26A4, HEATR9, MBLAC1, PGBDF, OSGIN1, SLC25A45, TNFAIP3,
CA7, SLC10A5, CAMK1G, BTBD16, HRC, CLNK, SOX30, PADI1, PTPN7, MAGEA10, MAGEA12, CYP4A22, TMC8, MYO1G, C1orf146, MS4A15, SMIM9, CRH, B3GNT8, ATOH8, ATOH7, TAS2R13, MPL, MPO, DUOXA1,
ABCC9, SPMIP10, CAPN9, CEACAM8, MUSTN1, TMPRSS3, ASB4, MYEOV, FOXC1, IMPG1, SYT15, LTB, TYROBP, ROPN1B, MCHR2, CTXND1, SPDYE9, BNIP5, CRACDL, TBXT, PLAAT2, GNGT2, HAO2, ZAR1, YIPF7,
PCDHGC5, NPIPB8, CLDN5, ARL5C, DMP1, SLC35D3, ATP13A4, SPDYE6, ZNF98, ARHGDIG, WEE2, NTRK2, NXPE1, OR8D4, MSX1, TAS1R1, OOSP1, TCF23, C1QTNF8, MYH13, TLR6, IL6, SCRT2, SIM2, LRIT3,
SLC6A19, CD8A, FNDC5, ZCCHC12, HPD, SULT2A1, HKDC1, CLEC4D, HUS1B, GABRR2, SHISA8, MUC13, GOLGA6C, TAS2R50, FAM163A, ERICH4, CT55, EDN1, LCNL1, TNR, C11orf97, ADORA3, S100Z, PTGIR, ISL2,
ISL1, TEKT5, DMRT1, SPHKAP, NR5A1, IDI2, NYX, SLA, FKBP1C, SFTA2, ZPBP, PDCD1LG2, NT5DC4, CRYBA1, HRCT1, EMILIN3, PLA1A, ZFP92, C20orf144, LENEP, RDH8, CALR3, VSTM1, LY6G6C, STMND1,
DES, SULT1C4, CMTM2, CYP2C19, PLGLB2, CHRFAM7A, SLITRK3, CYBB, FCN1, PRSS57, KIF4B, TRIM29, UTS2B, ALOX15B, EPN3, DYTN, PCDHGB4, APOH, NGB, NOXRED1, DLGAP5, MICALL1, CREBL2, MINAR2, PTPRN2,
CYB5D2, USP19, CRELD2, ZNF260, TRPV3, NPSR1, NPIPA5, TTPA, SLC1A2, TNN, STAG3, EIF4E1B, BLZF1, PTK2, ANKRD33B, TAF13, SCGB3A2, H2BC21, H2BC26, RBM46, PSMB9, CRHR2, CCDC174, PDPR, DNAJA4,
AP4B1, SIRAL1, MEX3A, DYNC2I1, RPS9, EPHA7, STS, ERVV-2, ZFHX3, TAFAZZIN, TEKTIP1, GAL, RPL38, TMEM219, FGF2, CDH2, BCAS4, WDTC1, RTN4RL1, TMEM132D, EFNA5, USP34, CDH4, RBBP6, TOM1L2,
TAF7, GTF2I, SYNGR1, PHF21B, MAPK8, SDCCAG8, MBOAT1, USP22, SOD1, SH2B2, RAB12, BCAT2, OBSCN, FKRP, EIF3M, LRPPRC, SELENOV, JADE1, B3GNT7, ARVCF, COMMD1, RAPGEF4, KDM5B, UNC5D, KLHDC10,
ALCAM, MRPS2, SKA3, TNKS2, ZC2HC1C, ZMIZ1, ACTC1, DEDD, GABRA5

Decreased expression (113):
- LRRC3 (leucine rich repeat containing 3)
- CDH15 (cadherin 15)
- XKR9 (XK related 9)
- LENG9 (leukocyte receptor cluster member 9)
- DNAJC28 (DnaJ heat shock protein family (Hsp40) member C28)
- SPTLC3 (serine palmitoyltransferase long chain base subunit 3)
- CD4 (CD4 molecule)
- B3GALT2 (beta-1,3-galactosyltransferase 2)
- SH3RF2 (SH3 domain containing ring finger 2)
- SLC5A9 (solute carrier family 5 member 9)
- SLC10A4 (solute carrier family 10 member 4)
- PCDHA5 (protocadherin alpha 5)
- POU2F3 (POU class 2 homeobox 3)
- CLIP4 (CAP-Gly domain containing linker protein family member 4)
- ZBTB47 (zinc finger and BTB domain containing 47)
- PDE7B (phosphodiesterase 7B)
- SFTPB (surfactant protein B)
- TICAM1 (TIR domain containing adaptor molecule 1)
- KCNIP3 (potassium voltage-gated channel interacting protein 3)
- CD226 (CD226 molecule)
- FAM181B (family with sequence similarity 181 member B)
- EVPL (envoplakin)
- RASL10A (RAS like family 10 member A)
- RAD51AP2 (RAD51 associated protein 2)
- WDR93 (WD repeat domain 93)
- SMIM17 (small integral membrane protein 17)
- LTF (lactotransferrin)
- RAB36 (RAB36, member RAS oncogene family)
- BGN (biglycan)
- CRYZL2P-SEC16B (CRYZL2P-SEC16B readthrough)
- NPIPA6 (nuclear pore complex interacting protein family, member A6)
- LINC02560 (long independently transcribed non-coding RNA 2560)
- SSC5D (scavenger receptor cysteine rich family member with 5 domains)
- BARX1 (BARX homeobox 1)
- DNAH1 (dynein axonemal heavy chain 1)
- HOGA1 (4-hydroxy-2-oxoglutarate aldolase 1)
- GLYCTK (glycerate kinase)
- BTNL9 (butyrophilin like 9)
- HSPA1L (heat shock protein family A (Hsp70) member 1 like)
- FAM186B (family with sequence similarity 186 member B)
- PLET1 (placenta expressed transcript 1)
- KDM8 (lysine demethylase 8 (putative))
- ZNF25 (zinc finger protein 25)
- LRRFIP1 (LRR binding FLII interacting protein 1)
- DYDC2 (DPY30 domain containing 2)
- VAPB (VAMP associated protein B and C)
- FREM1 (FRAS1 related extracellular matrix 1)
- SOHLH2 (spermatogenesis and oogenesis specific basic helix-loop-helix 2)
- CC2D2A (coiled-coil and C2 domain containing 2A)
- LATS2 (large tumor suppressor kinase 2)
- KCNC3 (potassium voltage-gated channel subfamily C member 3)
- HPN (hepsin)
- KLHDC4 (kelch domain containing 4)
- INTS12 (integrator complex subunit 12)
- SLC66A1 (solute carrier family 66 member 1)
- MARVELD3 (MARVEL domain containing 3)
- N4BP2L1 (NEDD4 binding protein 2 like 1)
- SHQ1 (SHQ1, H/ACA ribonucleoprotein assembly factor)
- GARNL3 (GTPase activating Rap/RanGAP domain like 3)
- CCDC191 (coiled-coil domain containing 191)
- TSPO (translocator protein)
- SH3BGRL2 (SH3 domain binding glutamate rich protein like 2)
- DPYSL4 (dihydropyrimidinase like 4)
- HAP1 (huntingtin associated protein 1)
- MAP2K5 (mitogen-activated protein kinase kinase 5)
- NT5C (5', 3'-nucleotidase, cytosolic)
- PEX6 (peroxisomal biogenesis factor 6)
- UBE2Q1 (ubiquitin conjugating enzyme E2 Q1)
- RNFT1 (ring finger protein, transmembrane 1)
- BUB1 (BUB1 mitotic checkpoint serine/threonine kinase)
- C3orf49 (chromosome 3 open reading frame 49)
- RELT (RELT TNF receptor)
- SH2D5 (SH2 domain containing 5)
- VWA5B1 (von Willebrand factor A domain containing 5B1)
- GPNMB (glycoprotein nmb)
- KLHL17 (kelch like family member 17)
- C5orf58 (chromosome 5 open reading frame 58)
- SYT12 (synaptotagmin 12)
- PELO (pelota mRNA surveillance and ribosome rescue factor)
- NUDT17 (nudix hydrolase 17)
- HSF5 (heat shock transcription factor 5)
- UBE2T (ubiquitin conjugating enzyme E2 T)
- COA5 (cytochrome c oxidase assembly factor 5)
- FERMT2 (FERM domain containing kindlin 2)
- CRLS1 (cardiolipin synthase 1)
- DACT1 (dishevelled binding antagonist of beta catenin 1)
- FRZB (frizzled related protein)
- FOXI3 (forkhead box I3)
- SPDYE10 (speedy/RINGO cell cycle regulator family member E10)
- PLP2 (proteolipid protein 2)
- REM2 (RRAD and GEM like GTPase 2)
- SNX13 (sorting nexin 13)
- ZBED3 (zinc finger BED-type containing 3)
- PIAS2 (protein inhibitor of activated STAT 2)
- ZNF398 (zinc finger protein 398)
- PIK3C2B (phosphatidylinositol-4-phosphate 3-kinase catalytic subunit type 2 beta)
- SLC39A10 (solute carrier family 39 member 10)
- PSME3IP1 (proteasome activator subunit 3 interacting protein 1)
- ITPKB (inositol-trisphosphate 3-kinase B)
- KRABD5 (KRAB domain containing 5)
- LONP1 (lon peptidase 1, mitochondrial)
- N4BP2L2 (NEDD4 binding protein 2 like 2)
- SEC16A (SEC16 homolog A, endoplasmic reticulum export factor)
- SGO1 (shugoshin 1)
- DDHD1 (DDHD domain containing 1)
- NAPA (NSF attachment protein alpha)
- RRAGA (Ras related GTP binding A)
- POLR1E (RNA polymerase I subunit E)
- GAS2L1 (growth arrest specific 2 like 1)
- CCNJ (cyclin J)
- GALNT6 (polypeptide N-acetylgalactosaminyltransferase 6)
- POMK (protein O-mannose kinase)
- ZER1 (zyg-11 related cell cycle regulator)

Set: MBD3
methyl-CpG binding domain protein 3. DNA methylation is the major modification of eukaryotic genomes and plays an essential role in mammalian development. This gene belongs to a family of nuclear proteins which are characterized by the presence of a methyl-CpG binding domain (MBD). The encoded protein is a subunit of the NuRD, a multisubunit complex containing nucleosome remodeling and histone deacetylase activities. Unlike the other family members, the encoded protein is not capable of binding to methylated DNA. The protein mediates the association of metastasis-associated protein 2 with the core histone deacetylase complex. Alternative splicing results in multiple transcript variants of this gene. [provided by RefSeq, Jul 2013] (NCBI Entrez Gene Database, 53615)
